oxedrine
Homo sapiens, DSigDB

Evidence: expression signature from Connectivity Map microarrays

Down in HL60 cells (1):
- WSB1 (WD repeat and SOCS box containing 1)

Up in HL60 cells (13):
AXL, DOCK4, IFI44, IFIT1, IFIT3, ISG15, KYNU, MX1, MX2, NQO1, PLSCR1, PPP1R16B, THBS1

Up in MCF7 cells (2):
- ATF3 (activating transcription factor 3)
- EGR1 (early growth response 1)

Down in PC3 cells (1):
- APP (amyloid beta precursor protein)
